# CPC009 PC3 6H-BRD-K40373196-10.0

Organism: Homo sapiens
Source: Enrichr library LINCS L1000 Chem Pert
Set type: genes differentially expressed after treatment with a drug or compound
Resource: https://clue.io/

Up-regulated or higher (34):
ACAA2 ADH5 ASMTL AURKA BSPRY C5 CBLL1 CCL25 CLDN7 CNTN1 COPZ2 CRTC3 DICER1 DVL1 EDA EID1 EML3 FOXC2 HSD17B11 HSP90B1 HSPH1 IGHM IL27RA MAPRE3 MARCKS
MELK NREP PHC1 PHKB PTK2B SLC27A3 TAF4 UBE2C ZNF586

Down-regulated or lower (17):
ACYP2, ASMT, C2, CACNB2, CLN3, COPZ1, CTTN, DAXX, DHX34, FOXG1, HROB, KIF14, MAPKAPK2, MTERF3, NUS1P3, RECK, RUVBL1
